# MBOAT1

Organism: Homo sapiens
Source: Harmonizome dataset CM4AI KOLF21J CRISPRi Gene Perturbation Atlas
Set type: gene perturbation
Association: gene-gene perturbation associations by differential expression of gene A following perturbation of gene B
Measurement: gene expression by RNA-seq

membrane bound glycerophospholipid O-acyltransferase 1 (NCBI Entrez Gene Database, 154141)

Increased expression (213):
TAS2R31, SLC5A1, CD14, CD163, OR2A42, DCAF4L1, MILR1, GRXCR2, TBX15, SLC6A1, EGFLAM, FAM153A, FABP9, ZNF582, LAPTM5, CST11, CD5, INHBC, ZACN, IL5RA, PDZD9, GSTM5, TREML2, TSHZ1, SPACA4,
RTP1, NWD2, TMEM132C, ALDH8A1, RNASE1, LRRC63, TMEM121, SLC22A13, OLIG2, SIGLEC9, SLC39A5, SLC9C2, NRROS, ACTL7A, TTLL8, FXYD3, LY6S, MGAM, ASB11, SPRR2F, TBC1D3B, OR6F1, LMNTD2, ADRB3, TMEM40,
CYP21A2, ERVW-1, LRRC8C-DT, LOC122526780, MINDY4B, GARIN1A, DUSP29, AJM1, PLPPR3, H2AL3, OR52E5, REP15, FAM228A, LIX1, OLAH, CD48, OR7C1, EDAR, WDR38, FOXD4, ACTL8, CATSPER1, ULBP3, GDF9, ZAR1L,
SHC4, SAA1, CLDN22, C1QTNF9, C1QTNF8, TEKTL1, LIPK, THBD, UBQLNL, EFCAB3, IL21R, NIM1K, OCM, TMEM132D, MYF5, HOXA7, MYF6, IL17REL, SMIM22, KRT17, BSPH1, EREG, GCOM1, HLA-G, TNR,
SH2D1A, FGR, C8orf89, PFN4, NPBWR1, SPINK9, WFDC9, TBC1D10C, GSC2, NKX6-2, CYP2A6, HSPA1L, PTGIR, CTAGE9, BTNL8, CARD9, NUTM2B, ZC3H12D, TPPP3, PLA2G5, OR10G3, C22orf31, SERPINB3, KCNK15, FCRLB,
TMEM88, OR14A2, ZNF396, SBSPON, ASCL5, CLEC9A, ITGAD, LMX1B, BIN2, TRPM8, RHAG, DLX3, HES1, GPBAR1, TDP2, ATP6V0D2, TMEM158, DAND5, ZGLP1, GBX1, DDI1, GDAP1, NR1D1, KCNJ8, IQCN,
F12, PPP1R7, EVL, RNF212, DTYMK, SPIN2A, ZNF655, RSKR, LAT, RSPH14, RPL27, LAMTOR3, TNFRSF19, SMCO2, ZBTB2, TGFB3, COL13A1, C5AR2, GRIN2A, CHRAC1, LSM1, ASMT, KANK2, SLC22A7, GLIPR1L2,
GAMT, PRDX4, LZTS3, ZCCHC3, TOX4, PXDC1, EPHA4, JAKMIP1, WDR62, PARD6A, CNTLN, TXNDC15, ASF1B, ZFP37, CNST, CRACDL, INSYN1, CHD5, NCCRP1, SLC9A2, CNGB3, ACSL5, CD248, MYT1L, DGLUCY,
GID4, ZNF483, H2AC6, HIBADH, RANBP6, IPO4, TUSC1, GPR37, SPSB4, DNAAF4, PTBP1, MYLK, SCP2

Decreased expression (115):
- CYP27B1 (cytochrome P450 family 27 subfamily B member 1)
- MRLN (myoregulin)
- BRDT (bromodomain testis associated)
- CLDN23 (claudin 23)
- C1orf167 (chromosome 1 open reading frame 167)
- ACTL10 (actin like 10)
- LOC390937
- ZC3H11C (zinc finger CCCH-type containing 11C)
- GJB3 (gap junction protein beta 3)
- LRRC55 (leucine rich repeat containing 55)
- CD300A (CD300a molecule)
- TNFSF13 (TNF superfamily member 13)
- F7 (coagulation factor VII)
- CACNA2D4 (calcium voltage-gated channel auxiliary subunit alpha2delta 4)
- SPDYE2B (speedy/RINGO cell cycle regulator family member E2B)
- LOXL4 (lysyl oxidase like 4)
- RAC2 (Rac family small GTPase 2)
- PCDHGA12 (protocadherin gamma subfamily A, 12)
- GRIN1 (glutamate ionotropic receptor NMDA type subunit 1)
- PCDHGC3 (protocadherin gamma subfamily C, 3)
- CD1D (CD1d molecule)
- KLK14 (kallikrein related peptidase 14)
- SLC31A2 (solute carrier family 31 member 2)
- PROC (protein C, inactivator of coagulation factors Va and VIIIa)
- ANKFN1 (ankyrin repeat and fibronectin type III domain containing 1)
- SMIM45 (small integral membrane protein 45)
- PNMA8C (PNMA family member 8C)
- DUSP13B (dual specificity phosphatase 13B)
- LAIR1 (leukocyte associated immunoglobulin like receptor 1)
- ZCCHC12 (zinc finger CCHC-type containing 12)
- OAZ3 (ornithine decarboxylase antizyme 3)
- RANGAP1 (Ran GTPase activating protein 1)
- WFDC8 (WAP four-disulfide core domain 8)
- SLC47A2 (solute carrier family 47 member 2)
- XKRX (XK related X-linked)
- SPATA20 (spermatogenesis associated 20)
- IGSF22 (immunoglobulin superfamily member 22)
- INTS1 (integrator complex subunit 1)
- KDM5C (lysine demethylase 5C)
- VASN (vasorin)
- KIRREL3 (kirre like nephrin family adhesion molecule 3)
- KCNE3 (potassium voltage-gated channel subfamily E regulatory subunit 3)
- MMP23B (matrix metallopeptidase 23B)
- ARFIP1 (ARF interacting protein 1)
- LRRIQ1 (leucine rich repeats and IQ motif containing 1)
- LRATD1 (LRAT domain containing 1)
- HOGA1 (4-hydroxy-2-oxoglutarate aldolase 1)
- DUSP26 (dual specificity phosphatase 26)
- ZBTB44 (zinc finger and BTB domain containing 44)
- RAMP3 (receptor activity modifying protein 3)
- ADAMTS10 (ADAM metallopeptidase with thrombospondin type 1 motif 10)
- SFXN1 (sideroflexin 1)
- ALDH1L2 (aldehyde dehydrogenase 1 family member L2)
- TRPV4 (transient receptor potential cation channel subfamily V member 4)
- RELCH (RAB11 binding and LisH domain, coiled-coil and HEAT repeat containing)
- HPN (hepsin)
- DSTN (destrin, actin depolymerizing factor)
- RAI2 (retinoic acid induced 2)
- PROM2 (prominin 2)
- SPTBN1 (spectrin beta, non-erythrocytic 1)
- CCNQ (cyclin Q)
- NUP107 (nucleoporin 107)
- CPNE4 (copine 4)
- RPS19BP1 (ribosomal protein S19 binding protein 1)
- SLC25A20 (solute carrier family 25 member 20)
- BRCA1 (BRCA1 DNA repair associated)
- SF3B5 (splicing factor 3b subunit 5)
- SLITRK4 (SLIT and NTRK like family member 4)
- ZNF718 (zinc finger protein 718)
- LSM11 (LSM11, U7 small nuclear RNA associated)
- STK32A (serine/threonine kinase 32A)
- MITF (melanocyte inducing transcription factor)
- IQCJ (IQ motif containing J)
- ACCS (1-aminocyclopropane-1-carboxylate synthase homolog (inactive))
- HRH3 (histamine receptor H3)
- ASXL1 (ASXL transcriptional regulator 1)
- SMYD4 (SET and MYND domain containing 4)
- FOXO6 (forkhead box O6)
- PHPT1 (phosphohistidine phosphatase 1)
- CFAP53 (cilia and flagella associated protein 53)
- CSNK2A3 (casein kinase 2 alpha 3)
- H4C1 (H4 clustered histone 1)
- NSMAF (neutral sphingomyelinase activation associated factor)
- PRR15 (proline rich 15)
- APOL2 (apolipoprotein L2)
- ZNF570 (zinc finger protein 570)
- TCF12 (transcription factor 12)
- ZNF442 (zinc finger protein 442)
- C9orf153 (chromosome 9 open reading frame 153)
- RGPD6 (RANBP2 like and GRIP domain containing 6)
- SPN (sialophorin)
- GPR146 (G protein-coupled receptor 146)
- NGFR (nerve growth factor receptor)
- GNAT2 (G protein subunit alpha transducin 2)
- HSF5 (heat shock transcription factor 5)
- JUND (JunD proto-oncogene, AP-1 transcription factor subunit)
- PDCL2 (phosducin like 2)
- FBXO15 (F-box protein 15)
- ADSS1 (adenylosuccinate synthase 1)
- RPS6KA2 (ribosomal protein S6 kinase A2)
- CEP97 (centrosomal protein 97)
- JMJD8 (jumonji domain containing 8)
- ZNFX1 (zinc finger NFX1-type containing 1)
- NFKBIZ (NFKB inhibitor zeta)
- UNC50 (unc-50 inner nuclear membrane RNA binding protein)
- BMPER (BMP binding endothelial regulator)
- TRABD2A (TraB domain containing 2A)
- WNT5A (Wnt family member 5A)
- BIN1 (bridging integrator 1)
- C2CD2 (C2 calcium dependent domain containing 2)
- FCF1 (FCF1 rRNA-processing protein)
- COIL (coilin)
- MTF1 (metal regulatory transcription factor 1)
- PXMP2 (peroxisomal membrane protein 2)
- SAV1 (salvador family WW domain containing protein 1)
